CSRNP2
Homo sapiens, CM4AI KOLF21J CRISPRi Gene Perturbation Atlas, Harmonizome

Up-regulated genes (274):
PRR11, WWC2, RAB7B, TMEM272, LST1, TLNRD1, PLA2G12B, MBTPS1, POLR1A, SIGLEC16, CAND1, NSD2, BTBD2, LCN12, LEKR1, WNT9B, AGTR1, HAPLN3, PLA2G2C, SPAAR, S100A1, SMPD1, C1orf105, OR2B11, OR2A12,
APOBEC3H, TAS2R5, ARMS2, NPIPB13, FAM180B, RAB3IL1, SPDYE2B, TCERG1L, IL2RA, BHLHA9, BBOX1, SPACA1, SH3GL3, QRICH2, LAMB4, TMEM260, C9orf57, HHATL, USP25, CD8A, BRINP2, SGCA, IL21R, SRGAP2B, A3GALT2,
LY6G6C, TMEM266, PTH1R, KLK7, SRRM3, ZBTB2, TMEM163, ALDOB, MBD1, IL1RN, KRT15, LCT, GJB3, DNAAF6, ETV2, ITPKA, ACADL, ANGPTL3, MYH4, PIGP, RNASE11, C1orf216, TRIM7, E4F1, MSX1,
COXFA4L2, TRH, MYADML2, WFDC11, CROCC2, CARD9, CARD18, OPN4, TMEM63A, MYF6, TSSK4, TRIM31, AMMECR1L, INSRR, SUPT20HL2, CES4A, PATE1, TMEM86A, CIDEC, CTAG2, KCNE4, RAMP3, TBC1D1, LMTK3, ASIC4,
PAX8, STOML3, CLINT1, TLR9, IGF2BP1, HMGCS1, RGCC, BRD2, SDSL, GABRD, VAV1, SAP30L, COPG1, CHADL, NIPAL4, TM4SF4, ZNF556, ASAH2B, MS4A4A, NRBF2, RNASE12, GMCL1, C6orf58, XCL1, BFSP2,
TAS2R19, CACNG3, OR56A5, PGAP6, EPHB4, BBS5, IRGM, CPTP, PEX5, NKX6-2, TUBB1, VWC2L, CREB3L3, UGT2B4, CDH10, MS4A15, THSD7A, FPR1, CCDC154, SERPINA10, FAM161B, ZNF705D, C19orf67, NPC1L1, SPATA4,
CLEC4D, WDR13, MORF4L2, INHBA, KIF1A, KHSRP, OXTR, C5AR2, EDN3, OR52E4, FOXN4, OR4D9, ANO3, IGSF5, SYT12, GOLGA8R, SPA17, VSIG10L2, OR10R2, C2CD4D, EPS15, NPIPB9, NUTM2A, TREH, MYH7B,
GDNF, MALT1, PCDHGB2, UMOD, RHOV, HNRNPH2, RGS21, NUTM2F, OPTC, IL19, C8orf48, CRYGA, TMPRSS7, SMIM31, STOX2, GPHB5, ADAMTS12, OLIG3, FCRL5, PDE7B, ACKR1, DNAI2, ELAVL4, OTX1, RPS6KA6,
RNF113B, BMP5, SMARCC2, CCL15, GSTT2, ST18, PYGO2, ACVRL1, KLHL1, SEC62, HCN2, VN1R2, SLC26A9, MYBPC3, FGFBP1, TMEM255A, SLC39A5, LIMS4, FOXO1, KLF9, ASCL5, NUDT11, NR0B1, ANKRD37, ABCC4,
IHH, C22orf23, RAET1E, AWAT1, BORCS5, JCHAIN, C17orf67, NAT16, IFNE, SDHA, BEST3, HBD, GPR85, KCNA2, OR9Q1, ANKRD33, LRRC56, OR2AG1, RNASEH2B, MYH13, MR1, ADGRG6, SLC30A10, RDH16, KCNA5,
FAM240C, LRRD1, NT5DC4, WNT8B, GAGE10, KIAA1755, CLRN2, ARHGEF3, PCDHGA4, PRSS38, PPDPFL, ZNF593OS, LOXL1, IL37, PSME3IP1, MED15, DUSP8, NPIPA3, PHOSPHO1, KIF19, NAPSA, C2CD4C, EED, SYT2
